# Ubc9 Bladder T24 Lines GSE117143 1

Organism: Homo sapiens
Source: Enrichr library RNAseq Automatic GEO Signatures Human
Set type: genes differentially expressed between conditions of a GEO RNA-seq study

Up-regulated or higher (250):
MYCT1, OSGIN2, MSR1, ESM1, TGFA, ARL8A, MX1, TVP23B, OSMR, SHISA5, ST3GAL1, ZC3H12A, SHANK1, N4BP1, ATP13A3, CXCL5, IER3, CYBA, MAFF, FTH1, B3GNT2, IL33, FBXO2, KLF10, HERC6,
LAMC2, CCDC71L, DGKG, GSAP, COL17A1, CREB5, SLC35G2, SLC37A1, FUT8, GSTO1, EIF2AK2, SIRPB1, NAV3, NUDT14, CSF3, CHST2, C2CD2L, MEI1, CXCL1, CYSTM1, VIP, NOTCH2NLA, FGF2, WI2-1896O14.1, TM4SF19,
CDKN1A, IFI35, IRF9, SERTAD1, TRAF1, SEZ6L2, DDIT4L, CXCL3, HIVEP2, SERPIND1, ATP6V0B, IRF7, OAS1, AL034550.1, FBXO6, IKBKE, PANX1, MCL1, PPP1R15A, CHPF2, RAB39B, FERMT3, PACC1, TMEM158, SLFN5,
SOD2, KIAA1755, EML2, ERN1, PID1, CTSS, ESRRA, SQSTM1, QPCT, PDE4DIP, AKR1B1, CD274, CD163L1, CTD-2207O23.3, ARHGEF5, DUSP16, PLEK2, PCDH1, TPBG, BMP2, FZD8, RUSC2, SAMD9, P2RX5, DUSP5,
IL6, CXCL2, BEST1, BCL2A1, NOCT, HDAC9, SP100, HHLA1, CDCP1, SLCO4A1, IPPK, HAS2, NFKBIZ, SH2D2A, PLSCR1, TNFAIP3, PTK2B, IFI44L, STAT1, AOX1, SFT2D1, TAF13, RGS14, FAM174A, IFITM1,
TNIP1, HCLS1, CSF2, XAF1, NFKB2, ATP2B1, SEMA7A, PANX2, FUT1, OSTM1, SERPINB7, OAS3, SPRY4, GDF15, H2AC19, IL1A, TRIM8, CH17-472G23.4, ALOXE3, DLL1, IFNGR2, SPRYD3, TFPI2, SERPINB2, GDPD5,
DHX58, CCL20, GNG11, KDM6B, HBEGF, PPP2R5B, HMGA2, SP6, SUSD6, CIMAP1B, RND3, IFI44, PPP3R1, JUNB, CEBPB, POU2F2, EPB41L3, IL1B, CLDN14, CASP4, HELZ2, NTSR1, MMP15, TMEM132A, SEMA4B,
ADIPOR1, BAK1, OAS2, TMEM33, MYO1D, IL13RA2, TIMP1, ISG15, ACSL5, GALNT6, SERPINE1, STING1, STYK1, FNDC3B, NAMPT, PPT2-EGFL8, MLKL, KCNE4, DLG4, LCP1, PARP9, PTGS2, RP11-515E23.1, EVC, NABP1,
DTX3L, SLC52A3, DSE, ZNF697, LAMB3, ADAMTS9, FOSB, TMEM92, RIPK2, MMP10, RP11-443P15.2, GRIN2D, ODC1, ITGB3, EGR4, RAPH1, INHBA, IVNS1ABP, DNER, METRNL, G0S2, CTSL, NR4A1, PLAUR, WDFY2,
BRSK1, NT5E, CHIC2, DHRS7, NLRP3, ULBP2, MMP1, MLLT11, CREM, GCNT2, ZC3H12C, PI3, PHLDA1, TNC, ACP7, TNFRSF10A, STX3, BRI3, PSEN2, ARHGEF34P, IRAK2, GREB1, NKX3-1, CXCL8, OCIAD2

Down-regulated or lower (250):
ARHGAP18, OXCT1, BMPR1A, PTGER4, ADIRF, DUSP4, UNG, LBH, SCG2, ITGB8, THBS1, STAU2, LRRFIP1, VAMP7, IGF1R, COL12A1, IGBP1, DIRC3, UBE2I, CALM1, CDH10, NEGR1, GALNT7, LMO7, MTARC1,
CREBL2, PHACTR4, CARD10, CAV1, COQ5, SEPTIN10, JPH2, CYTH3, COL13A1, DENND5B, TMC6, TCF12, SOCS2, NBPF1, CDCA2, SLC25A24, MAP3K14, DISP1, KIF20A, SYT14, SCNN1A, ACAT2, SFT2D2, CLP1, DDHD2,
DLG1, MTCL1, AFAP1L2, MFGE8, PDE7B, SCD, SLC25A39, MAP7D3, NDUFB5, CNOT11, ZNF488, FGFBP1, STMN1, ADI1, NUDT16, GAB1, NFIB, LPAR1, CLU, PLCXD2, PPL, MOK, RTKN2, CTDSPL, MID1,
NNMT, ZFHX4, NEK6, DEK, KIF15, BTD, CEMIP2, HTRA2, C2CD5, DHFR, UBA3, VAMP1, SERTAD4, DPYSL3, CRYZ, AASS, RBL2, CEP78, CNTNAP3, TJP1, ANKRD50, SHMT1, WWTR1, SMARCD1, ARID5B,
TACC1, PAQR8, GALNT10, PTPN14, ALDH7A1, BCKDHB, SLC39A10, NRAS, SPAST, MECOM, CYP2U1, NMT2, ARHGAP11B, PARVA, SOCS5, LYPD1, MRPS10, NUCKS1, SDK1, EPB41, GLS, LPCAT3, TPI1, WNT5B, PRSS12,
LSM14B, NIPSNAP1, MEF2A, IGSF10, HSDL1, SLC25A40, PRSS23, ARHGEF28, FBXW8, SCARA3, JRK, PRUNE1, FIGN, RIMS1, EPS8, SRR, TTC13, INSIG1, SYNE2, CILK1, MRTFB, RBPMS, RAC1, EBPL, CALD1,
SPOCK3, CBS, CCNG1, NALCN, OPN3, MXD3, CLDN11, BLOC1S5, TTYH3, FAM3C, RRBP1, APAF1, MYOF, MCAM, PCYOX1, KANK2, LIMK1, TRAM2, CAMK2D, LDAH, PCSK9, CNTNAP3B, RP1-152L7.5, DOCK9, JADE1,
STAG3L3, CCDC25, NT5DC3, KLF17P2, LPIN2, PEG10, UCP2, AHCYL1, MT-CO3, HTR1D, PPIL1, SPC24, NCOA2, KRT80, C2orf68, TMEM170B, IMPA2, SHISA2, HMGB2, CXXC5, TIMP3, TRUB1, GTF2IP4, AJUBA, ANKRD28,
ZNF362, PLCB4, NUSAP1, RWDD2B, NCKAP5, MAEA, CDKN2AIP, FAM120B, SCRN2, DDAH1, TAF1, PHF19, GID8, CAPZA1, GTF2IP1, PPIP5K2, PXMP2, SEMA3D, SYPL1, HADH, TGFBR1, CHEK1, CDKN2A, EFEMP1, C12orf57,
RALGPS2, ADGRG6, FANCC, VAMP3, AC240274.1, PRKCA, VGLL3, PPP2CA, KLHL36, C21orf58, LAMB1, UGDH, TOP2A, PER3, IER5L, HDAC1, AK5, CLNS1A, GAS2L3, PHF10, TFAP2A, PLK2, CNOT6, CNN3, SRPK1

Study: GSE117143
